Organism: Homo sapiens
Source: CM4AI KOLF21J CRISPRi Gene Perturbation Atlas, Harmonizome

Up-regulated genes (265):
ADGRA3, ADRA1B, AK2, AKTIP, ALDH1A1, ALDH1A2, ALOX12, ANAPC5, ANKDD1B, ANKRD37, ANKRD62, ANKRD65, ANXA2R, AOAH, APOH, ARSL, ASB2, ATF2, ATP5MGL, AVPI1, BCO1, BEGAIN, BLOC1S6, BMX, BRICD5,
BRINP3, BTBD16, C11orf52, C17orf78, C1orf146, C1QL1, C1QL2, C7orf25, CABCOCO1, CAMK2A, CASR, CAV1, CBY2, CCDC198, CCDC9B, CCL27, CDC42EP4, CEP78, CER1, CHRNA10, CHRNB3, CLIC2, CLIP4, CNTD1, CRHBP,
CSMD3, CTDSP1, CXorf58, CYP11A1, DEFB131B, DHRS12, DKK2, DLGAP2, DNAI2, DOCK3, DUSP10, EBF2, ECEL1, EFS, EIF3A, ERICH6, EVI2A, EXTL1, EYA4, F2RL2, FAM107A, FAM135B, FAM161B, FBXO40, FGF7,
FOLR3, FRK, FSBP, FZD5, G0S2, GABRG2, GAPDHS, GFI1, GFUS, GGCT, GIPC3, GPR135, GPR4, GPRASP1, GRIN3A, GRM2, GSTM2, GULP1, H1-8, H2BW2, HAMP, HERC4, HEYL, HGF, IFI6,
IFIT1B, IFT80, IGSF6, IL12A, IL21R, IL31RA, IL4, INPP5J, INSL6, IQCN, IRX4, ISLR2, ITGAL, ITPR3, ITPRID1, KCNA5, KCNC1, KIF12, KLHL10, KLK11, KRTAP13-4, LBR, LCN1, LIME1, LIPH,
LPAR6, LRRC38, MACC1, MACROD2, MARCHF10, MARVELD3, MDFIC2, MDN1, METTL24, MOCOS, MROH7, MSH3, NAT2, NBPF9, NIPAL4, NLRC3, NMI, NMUR1, NPB, NPIPB7, NPPA, NUDT7, OR2A7, OR56A5, OSGIN1,
OTOF, P2RX7, PA2G4, PACRGL, PAG1, PAPSS2, PAQR9, PBX1, PCDHA2, PCDHGA1, PCDHGA7, PCDHGB1, PCSK2, PDZD2, PER3, PF4V1, PIK3IP1, PLA2G5, PLCH1, PLEKHG7, PMP2, PNMA6A, POLR2F, POLR2I, PPM1H,
PRODH, PSKH1, PTGDS, PTH2R, PTPRN, PVRIG, RAB38, RAB7B, RABEP1, RDH16, REP15, RFX3, RSPH1, RSPH4A, SCNN1A, SCT, SERPINE1, SLC37A2, SLC44A4, SLC67A1, SLC9C1, SLCO1C1, SMARCD1, SMIM43, SNPH,
SOX21, SP140L, SPAM1, SPINK4, SPMIP2, SPX, SREBF2, SRGAP2B, STAMBPL1, STXBP5L, SYNPO2L, TAFAZZIN, TBC1D10C, TBX6, TCIRG1, TCL1A, TEDC1, TERB1, TEX11, TGFBR3L, TGM3, TGM4, TLL1, TLL2, TLR8,
TM4SF20, TMEM100, TMEM151A, TMTC1, TNFAIP8, TNFSF10, TNFSF13, TNFSF13B, TOR4A, TSGA13, TSPAN16, TSPAN32, TSSK6, TTBK1, TTC29, TTLL13, TUBA4B, TWF2, UBE2L5, UMOD, UPK3A, USP26, UTS2, VCX, VWA3B,
WAS, WBP2NL, WDR93, WFDC13, XPO7, ZBED6, ZBTB47, ZEB1, ZNF284, ZNF302, ZNF365, ZNF436, ZNF493, ZNF688, ZNF804B

Silenced gene: VPS36
